Organism: Homo sapiens
Source: Harmonizome dataset LINCS L1000 CMAP CRISPR Knockout Consensus Signatures
Set type: gene perturbation
Association: gene-gene associations by differential expression of gene A following perturbation of gene B
Measurement: gene expression by L1000 assay

Increased expression (250):
CXCL14, CA2, PROM1, OXA1L, HSPA1A, PPP1R3C, GRB7, BAG3, TCTA, NPY1R, EZR, YTHDF1, BGN, FXYD2, PLIN2, LSM5, KRT14, HS2ST1, MGLL, AQP1, MET, AQP3, GPX3, RGCC, LYZ,
FABP4, RAPGEF5, SLC31A2, HTATIP2, IGSF3, TPD52L1, KRT5, G0S2, ADM, TIMP1, PTPRK, POSTN, SOX9, DRAM1, RXYLT1, SORBS3, DNAJA3, FABP5, XPNPEP1, S100A4, CXCL12, GSTP1, S100A10, TOB1, PELI1,
NNMT, RUNX1, RPS4Y1, TAGLN, KLF6, APOD, PRKD3, HSD17B2, ALDH2, KRAS, CCN2, FN1, PLEKHA5, MELK, ANXA5, IFI27, TACSTD2, SERPINB5, PUDP, PDZK1, BHMT, PGRMC2, CXCL9, KRT6B, DDX21,
PPFIBP2, INHBA, TUFT1, ATP8B1, EEF1A2, RFTN1, SMPDL3A, FAR2, SMC1A, SDC4, STX7, RNPS1, CLDN10, DUSP3, TSPYL5, FHL1, GGH, PAPSS2, CD58, VCAM1, TXNDC9, ACTA2, CHPT1, H2AJ, ECM1,
KANK1, FKBP1B, PCCB, SLC19A2, GPX7, TNFSF10, PLK2, GRB14, SERPING1, CYTL1, IMPA2, RNF128, S100A11, COL11A1, SLC17A3, GNE, BFAR, MFAP3L, SNCA, SPRR1B, RGS13, ARMCX1, DNAJB1, ACAA2, ACVR1B,
SYNGR2, ALDH1A1, DKK1, HSPB8, SCRG1, CCL2, FOLR1, SGK1, SLC18A1, GPI, RRAGC, PWP1, RUFY3, SPINT1, DERA, TPPP3, CALML3, ATP10A, COBLL1, ADGRF5, EHHADH, FKBP4, PPP1R16B, RET, CFH,
DAB2, BBOX1, WEE1, ASPA, GNPTAB, S100A8, PXMP2, MAP7, FAM222B, P3H2, CCDC198, CD34, PSMA7, GLYAT, CLEC3B, CALML5, PIP4K2C, GAL, CRYAB, CDKN1A, ALDH8A1, HACD2, EIF5B, KCNJ15, COX7A1,
FARP1, SERPINB1, PXDC1, ACAA1, KAZN, KCNJ16, TM4SF1, IL17RB, ACAT2, SFXN3, GSTA1, TMSB15A, PPARGC1A, SPRR1A, KBTBD11, CMAHP, HEY1, TSPO, REEP5, SLURP1, BICC1, PTK2, PIGP, CD163, VSIG4,
RGS4, FRZB, C1QB, PRMT5, SLC3A1, SLC1A1, C1S, PSCA, DAXX, DSG1, FBXO2, NFE2L1, RGS1, CDS2, DDT, SLC2A1, MPZL2, HMOX2, HYAL1, GBA3, MEF2C, ADIRF, ARMCX2, COXFA4L2, PGAP3,
ELF5, SLC22A5, NINJ2, CRP, ELOVL1, CDH13, FLT1, UBE2G2, PRPS2, TSPAN12, BEX4, LYPD3, KRT6A, CCP110, ACAT1, DPYS, NUDT9, BMP4, CYP26B1, THBD, CRIP1, HLA-DQB2, PLXND1, HAVCR1, WIPI1

Decreased expression (249):
LCN2, OLFM4, PEG3, COL4A5, CCL20, STEAP1, ROBO1, NELL2, ESR1, FIS1, SFRP1, CASP10, SFRP4, TRIB2, CCNB1, CX3CR1, ITGA4, MDK, AGR2, PITX3, SORD, CLGN, WT1, SLC7A11, ALDH1A2,
SNAP25, MEIS2, TMEM158, RPS6KA5, SORL1, TMEM106B, NVL, TMEM255A, ARID4B, MAGEA3, XIC, SLPI, TMC5, PRAME, DDX11, MTA1, REG3A, NEFH, COLEC12, RNF167, DPYD, LTF, LRIG1, LGALS13, WNT5A,
SRC, NR1D2, PTCH1, ID4, NCAM1, IL7R, ENC1, CXCL13, COL4A6, PIK3R1, NR2F1, GREB1, PBX1, ASS1, PSIP1, BAG2, TGM2, MMP7, EIF5A, SEMA3C, PRKAR2B, HDAC4, CAMK2N1, DHRS9, RNF144A,
ACP3, PDIA4, ELOVL5, EYA2, MOCOS, MUC16, PBK, BST2, NTS, SELENOP, PAGE4, PTPN4, CXCL8, MAGEA12, COL5A2, VAMP7, RESF1, PEG10, NDP, PPP3CB, MMD, TXNIP, CEMIP, PLAAT4, CTNNB1,
PRKCA, LEF1, CASP1, NQO1, DUSP5, CXCL5, PAK1, MLPH, SLC5A6, ITFG1, PJA1, GRIA2, CXCL3, CALD1, OSR2, LTBP1, ID1, GCLC, ITGAM, OPHN1, ACP6, IFI16, CNOT4, REG1A, CCL5,
IGF2BP3, BTG2, RTN3, SCGB1D2, OGN, STX18, SCD5, CAPZB, KLF3-AS1, NLGN4X, ALDH3A2, RAB23, NBL1, MMP12, COL1A2, CSRP1, BCHE, S100A12, KIFAP3, CTSZ, MANSC1, PPIC, LAPTM4B, EHF, GASK1B,
LGALS3BP, EDNRA, NKX3-1, SCG5, SCGB1A1, EIF4G3, DHRS3, MPPED2, DEFA5, LYN, CUL4B, DIRAS3, RNF187, FZD3, STON1, ARHGAP6, CITED1, ZSCAN31, STX8, SERPINE2, TBX3, TCEAL2, SNX7, ENPP2, TRIM16,
GALNT10, LYST, TNFRSF21, ANKS1B, CKS2, ADAM9, HOXA11, VTCN1, TMEM35A, FOXF2, TRIB3, AGAP1, ZBTB38, G6PD, CDKN2C, PCSK1, CERK, GPM6B, AKR7A2, CNTN1, SVIL, CTSK, DENND2B, HNRNPH1, PSMD10,
CFB, CSAD, HOXB6, USP48, NUP155, PIGB, NIBAN1, PDHX, REG1B, PLCL2, MEX3D, LYPD1, MATN2, TSEN2, CXCL1, HPSE, NAT1, CTNNA2, DHRS2, YAP1, PSAT1, FYB1, CNTNAP2, SRSF6, ABCG2,
NXN, NAMPT, SYT1, PLA2G2A, SOX17, CFI, TCAF1, SPON2, RNPEP, CRYBG3, ZFPM2, CDA, SLC30A5, ZNF117, DEFA6, AP1S2, CLEC7A, DNAJC12, CDC42SE1, SPOCK2, PPBP, HMGN2, ISLR, SRPK2

Gene list: PRKAA2
protein kinase, AMP-activated, alpha 2 catalytic subunit. The protein encoded by this gene is a catalytic subunit of the AMP-activated protein kinase (AMPK). AMPK is a heterotrimer consisting of an alpha catalytic subunit, and non-catalytic beta and gamma subunits. AMPK is an important energy-sensing enzyme that monitors cellular energy status. In response to cellular metabolic stresses, AMPK is activated, and thus phosphorylates and inactivates acetyl-CoA carboxylase (ACC) and beta-hydroxy beta-methylglutaryl-CoA reductase (HMGCR), key enzymes involved in regulating de novo biosynthesis of fatty acid and cholesterol. Studies of the mouse counterpart suggest that this catalytic subunit may control whole-body insulin sensitivity and is necessary for maintaining myocardial energy homeostasis during ischemia. [provided by RefSeq, Jul 2008] (NCBI Entrez Gene Database, 5563)
Link: https://ncbi.nlm.nih.gov/gene/5563
